CPC001 HA1E 24H-wortmannin-10.0
Homo sapiens, Enrichr library LINCS L1000 Chem Pert

Set type: genes differentially expressed after treatment with a drug or compound
Resource: https://clue.io/

Up-regulated or higher (136):
ACOX1, ADAR, AFF1, AHCYL2, ALDH1L1, ALDH7A1, ALG12, ALOX5AP, ANK2, AOX1, AP2B1, APOE, APOOL, ARIH1, ATF5, ATG3, ATP6V0A1, ATP6V0C, ATXN2L, AVIL, BAG3, BAHCC1, BHLHE40, BLCAP, BRD3OS,
CA4, CACNB1, CASP6, CCDC144A, CCL5, CD4, CD58, CD6, CDK1, CDK13, CHAC1, CHN1, CLASP2, CRB1, CROCCP3, CRX, CTSE, DGCR6L, DKK3, DNASE1L2, DPT, DUSP7, DYRK2, EHMT1, EIF2B3,
ELP4, ENTREP3, EPOR, EPRS1, ESR1, FERMT2, FGFR2, FN1, FRS2, GABBR1, GABPB1, GAD2, GALNT3, GART, GCLC, GGT1, GGTLC1, GJD2, GRIK1, GTPBP8, HDAC6, HTR5A, HUNK, HUS1, IL13RA1,
IMPG1, INO80B, IPPK, IQCC, ITCH, ITIH3, JPT2, KBTBD11, KCND3, KCNK15, KLHL27, LAIR2, LYST, MAB21L1, MAPRE3, MARS1, MISP, MLEC, NFATC3, NPAS2, NPR2, NPRL3, NR0B1, NR0B2, NRSN2,
NRTN, NTRK2, NUCB2, OSBPL7, PATJ, PDLIM2, PIP4K2A, PLA2G2E, PLS1, POU3F2, PRELP, PRR14, PSMD9, PTPRF, QPCTL, RENBP, SIGLEC8, SOS2, SPAG7, SPICE1, SYNRG, TAF6, TAPBPL, TBC1D1, TBC1D16,
TCTA, TEAD3, TM6SF1, TMEM50A, TRBV10-2, UBR7, ULK2, YME1L1, ZNF813, ZNF814, ZNF816

Down-regulated or lower (100):
ABCB6, ABCC6, ABCG1, ADCY2, ADH5, ADSS2, AGAP2, AKT1, AMOT, AMZ2, AP1M2, AP3D1, APC2, AQP1, ARHGEF2, ASIC2, ASRGL1, ATP1A1, BCR, BRWD1, BUB1, CALCOCO1, CCDC25, CCR3, CD47,
CDK10, CDK19, CDKN2D, CEP135, CEP57, CFLAR, CLDN7, COL8A1, COPS7A, CPS1, CTNND1, CYB5A, DCK, DHRS2, DPYD, DPYSL4, DSCR4, E2F4, EDDM3B, EHD1, EIF3M, EXT2, FAM215A, FGF18, FGFR2,
FOXF1, GADD45B, GATA3, GJB5, GNAQ, GORASP2, GRID2, GRN, GUCY1B1, GULP1, HADHB, HFE, HHEX, HMGCS1, ICMT, IGFBP1, IGFBP2, KLF3-AS1, MAIP1, NKAPD1, NOTCH1, NRG1, NTRK2, OLFML2B, PDIA6,
PRB1, PRKACA, PRY, PSMC6, PTK2B, PUM2, PVRIG, REX1BD, RFPL2, RNASEH2A, SACM1L, SIRT5, SLC2A6, SSBP2, STIMATE, TENT4A, THAP11, TMEM109, YJU2, ZNF83, ZNF839, ZNHIT1, ZPBP, ZRSR2, ZYX
